Exosome Contributes Regulation Differentiation GSE115727 1
Mus musculus, Enrichr library RNAseq Automatic GEO Signatures Mouse

Study: GSE115727
Set type: genes differentially expressed between conditions of a GEO RNA-seq study

Up-regulated or higher (250):
Slc7a1, Pla2g4e, Epha4, Myh13, Atp1b1, Elf3, Nhsl3, Atp2a3, Dnajc6, Tgfbi, Atp2b4, Trpm1, Syngr1, Irak3, Tuba3a, Ly75, Aqp3, Septin1, Prrc1, Pcsk6, Fndc3b, Rab11fip5, Macf1, Abca1, Nanog,
Gfpt2, Bcat1, Pde8a, Trps1, Mybl2, Rusc2, Gpa33, Camkk2, Rell1, Glb1, Cdhr1, Myof, Klf4, Rpl39l, Jup, Slc6a6, St8sia6, Gjb5, Oas1a, Sun2, Kbtbd11, Frmd4a, Tcl1, Tns1, Hs3st3b1,
Asns, Arl14epl, Lama1, Ankrd33b, Crxos, Laptm5, Tubb2b, Emp1, Mov10, Ckb, Smtnl2, Tspan14, Scd1, Rnf213, Selenow, Mitf, Stk38, Acss1, Gpx1, Myh7b, Sh3tc1, Sfrp1, Rpl10l, Tead4, Accsl,
Serpinb6c, Cmtm7, Stmn2, Tubb2a, Sec14l1, Acsl1, Rfx2, Gm2381, Atp9a, Plekhh1, Zfp57, Cdyl2, Aldh1l1, Esrrb, Klf5, Zeb1, Fbxo15, Alpk3, Fblim1, Pdp2, Lamc1, Fry, Gss, Hoxc12, Kank4,
Cabp1, Pfkp, Lrrc34, Phactr2, Baiap2, Cd38, Triml1, Ccdc141, St8sia1, Prickle2, Slc12a8, Hck, Nfatc2ip, AU018091, Bcl3, Tdrp, Acsbg3, Impa2, Pdgfc, Mylpf, Zc3hav1, Zbtb44, MARC2, Niban1, Ncam1,
Slc13a5, Dlgap3, Apobec2, Ablim1, Prdm14, Capns1, Slc17a9, Socs3, Xaf1, Pakap, Mtmr12, Hk1, Dmd, Mme, Triml2, Gprc5a, Tgm1, Jakmip1, Tfap2c, Zfp536, Ifitm1, Fam81a, Hoxc13, Oas1g, Zyg11a,
Dact2, Slit2, Ampd3, Creb3l2, Zfp59, Adgrg1, Ahnak, Zfp42, Cpsf4l, Hap1, Dlc1, Rac2, Stard8, H2-M5, Dclk2, Apod, M1ap, Tfeb, Rapgef3, Lamb2, Hspb8, Dnah8, Kcnh3, Yes1, Spp1,
Pgm1, Cpt1a, Arid5b, Dmtn, Slc1a5, CAAA01093181.2, Macroh2a1, Vim, Slc6a8, Ephx2, Tle5, Sipa1l2, Ckmt1, Kat6b, Gli2, Kit, H2-M6-ps, Gsta3, Tbx3, Ulk1, Itpka, AI464131, Slc30a2, Zfp607b, Ttyh2,
Phaf1, Pou2f3, Gstp2, Nlrp4a, Stat3, Tmem64, Susd2, Zbtb10, Arhgef10l, Gjb3, Tdh, Mfge8, Acox3, Smarcd3, Ildr1, Fn1, Cobl, Adgrg6, Dmgdh, Nr5a2, Tfcp2l1, Zbtb38, Cd9, Icam1, Ttc39b,
Jam2, Jak3, Zfp704, Slco4c1, 2300002M23Rik, Tet2, Mcf2, Nid1, Lifr, Fzd5, Adprh, Ass1, Camk1d, Ahnak2, Mmrn2, Kank2, Mras, Gm14444, Sod2, Esyt1, Morc1, Tnip2, Slfn8, Itpr3, Pcolce

Down-regulated or lower (250):
Ripk4, Plac8, Nt5dc2, Fzd2, Usp25, Unc5b, Bspry, Adgrl2, Kcnk1, Smo, Foxo4, Rnf128, Usp44, Peg3, Nr6a1, H2ac1, Pbx3, Irs2, Prickle1, Xkr6, Bin1, Ptpn13, Cd276, Coch, Hes6,
Phf21a, Prdx6, Etfbkmt, Id1, Ldb2, Rlim, Pou3f1, Spry1, Snph, Sulf1, Plxnb1, Nudt11, Chst15, Mapk12, Pde3b, Setbp1, Stk26, Nr2f6, Parp10, Nrcam, Limd2, Pcdh18, H2bc27, Kctd3, Sort1,
Lsr, Lrrfip1, Cnn2, Synm, Zfp608, Gstm5, Podxl, Adk, Ajuba, Sptbn2, Sema3e, Ptpn3, G2e3, Arhgef28, Tmem121, Enpp3, Pim2, Parp9, Amot, Patj, Lamb1, Kif21a, Efs, Jph1, Pi4k2b,
Pdzd4, Tmem132a, Rasef, Jph3, Enpp2, Psmb10, Snn, Aif1l, Zyx, Ap1m2, Pdlim7, Otx2, Stk39, Clca4a, Gbp2b, Sema4c, Frem2, Maco1, Dusp4, Irf1, Gbp2, Cthrc1, Map7d3, Aff3, Ca14,
Fndc4, Sema6a, Klhl7, Fign, Adcy6, Esrp1, Ugt8a, Epcam, Fam131b, Hs6st2, Zfp36l2, Thbs3, Bend3, Sall2, Dnmt3b, Pls3, Ssbp3, Cdcp1, Has2, Pcdh1, Peg10, Setd7, Zeb2, Kcng3, Kif1a,
Tpm2, Lin28b, Epha1, Lmo4, Gpc1, Ube2e1, Nat8l, Rnf217, Lrrn1, Plcxd1, Zfp629, Shroom4, Gja1, Rapgef5, Myrf, Vrtn, Fndc3c1, Amfr, Myb, Tmem88, Ca4, Cxcl12, Galnt3, Rcbtb2, Dusp6,
Arl4c, Mrc2, Pcdh8, Pla2g12a, Flywch1, Trio, Slc39a14, Emb, Bcl11a, Bok, Pxdn, Thbs1, Pdlim3, Bbc3, Psme1, Cgnl1, Spata13, Pcsk1n, Prrg4, Sox11, Faxc, Gbp3, Lrp2, Mal2, Mpdz,
Fgf15, Pmaip1, Gpsm1, Erap1, Fzd7, Fgf5, Pgap4, Atp10a, Pcbp4, Mmp25, Gm38393, Mdk, Gdap1l1, Wnt8a, Fam171b, Tafa5, Id2, Gabra3, Skil, Ca2, Flnc, Tpt1, Cnksr3, St6gal1, Prtg,
Capg, Plekha1, Lpar4, Slc16a2, Ar, Fat3, Grhl2, Cldn6, Gramd2b, Trib2, Arhgef16, Psmb8, Igsf9, Lrfn4, Kcnj3, Eras, Duxbl1, Bcar1, Psme2, Ina, Arhgap29, Hpn, Slc7a7, Cacna1b, Bst2,
Irs1, Slc1a3, Fabp5, Slc40a1, Stard10, Pxdc1, Igfbp3, Irgm1, Arrb1, Enc1, Soat1, Selenop, Snrpn, Efnb2, Stag2, Foxj1, Tap2, Itgb8, Coro1a, Gstt2, Pphln1, Tcfl5, Pitx2, Scamp1, Klhl23
